Organism: Homo sapiens
Source: Enrichr library LINCS L1000 Chem Pert
Set type: genes differentially expressed after treatment with a drug or compound
Resource: https://clue.io/

Up-regulated or higher (15):
- ABR (ABR activator of RhoGEF and GTPase)
- AOX1 (aldehyde oxidase 1)
- AP3S2 (adaptor related protein complex 3 subunit sigma 2)
- ATP1B1 (ATPase Na+/K+ transporting subunit beta 1)
- CRYGB (crystallin gamma B)
- CRYGC (crystallin gamma C)
- EXOSC4 (exosome component 4)
- FBXO24 (F-box protein 24)
- FSD1 (fibronectin type III and SPRY domain containing 1)
- GOLT1B (golgi transport 1B)
- KCNQ2 (potassium voltage-gated channel subfamily Q member 2)
- KLF9 (KLF transcription factor 9)
- LAMP2 (lysosome associated membrane protein 2)
- RBKS (ribokinase)
- RELB (RELB proto-oncogene, NF-kB subunit)

Down-regulated or lower (12):
- ACSBG1 (acyl-CoA synthetase bubblegum family member 1)
- ADCY2 (adenylate cyclase 2)
- ARHGAP35 (Rho GTPase activating protein 35)
- ATF1 (activating transcription factor 1)
- CPNE6 (copine 6)
- DHRS2 (dehydrogenase/reductase 2)
- EMC7 (ER membrane protein complex subunit 7)
- HNRNPH3 (heterogeneous nuclear ribonucleoprotein H3)
- NOS3 (nitric oxide synthase 3)
- NTRK2 (neurotrophic receptor tyrosine kinase 2)
- PRB1 (proline rich protein BstNI subfamily 1)
- PUM2 (pumilio RNA binding family member 2)

Set: CPC009 PC3 6H-BRD-K96083840-10.0
